Gene set: Methylthiouracil_HS-578T
Species: Homo sapiens
Database: Harmonizome dataset Tahoe Therapeutics Tahoe 100M Perturbation Atlas
Description: Methylthiouracil perturbation in HS-578T cell line (Tahoe Therapeutics)
Set type: drug perturbation
Association: gene-drug perturbation associations by differential expression of gene following drug perturbation
Measurement: gene expression by RNA-seq

Increased expression (100):
IGFBP3 FN1 COL6A3 NDRG1 PABPC1 SPARC VEGFA TIMP3 FTH1 SPOCK1 BHLHE40 ATP13A3 KCNMA1 TRIO COL5A1 CDH13 FBN1 ITGA5 LOXL2 CADM1 AXL ADAMTS6 POTEF BNIP3L P4HB
SEMA5A GOLGA4 SEC61A1 LOX ANKRD11 PDE10A F3 SLC2A1 ZFAND3 ACTG1 MLF1 GFPT1 UBR5 RND3 ERO1A COPA COL7A1 ASAP1 B2M CALR QKI POSTN GARS1 CLINT1 ANXA1
TSC22D2 SLC5A3 CA12 HELZ MBNL1 CCNY FNIP1 SPAG9 YWHAE NAMPT DDIT4 SRP54 KMT2C SQLE ARF4 TMED9 EEF2 FXR1 COL6A2 WASF2 TTC3 MAP4 AFF4 TGFBI RICTOR
RBPJ DSTN GOLGA2 ITPR3 PGM3 WAC CCNL1 NBAS CD109 P4HA2 MRPS6 TRPS1 PTTG1IP FKBP10 REV3L GJA1 DNAJB9 HOOK2 RAB2A CAPZA2 RERE HYOU1 HIPK1 ITGB1 TRAM2

Decreased expression (100):
- GAPDH (glyceraldehyde-3-phosphate dehydrogenase)
- MT2A (metallothionein 2A)
- VIM (vimentin)
- TMSB10 (thymosin beta 10)
- ENO1 (enolase 1)
- UBC (ubiquitin C)
- CD44 (CD44 molecule (IN blood group))
- PLOD2 (procollagen-lysine,2-oxoglutarate 5-dioxygenase 2)
- HSPA5 (heat shock protein family A (Hsp70) member 5)
- COL1A1 (collagen type I alpha 1 chain)
- HSP90AB1 (heat shock protein 90 alpha family class B member 1)
- ITGA2 (integrin subunit alpha 2)
- STC1 (stanniocalcin 1)
- PTMA (prothymosin alpha)
- MT1X (metallothionein 1X)
- RPS27A (ribosomal protein S27a)
- CXCL8 (C-X-C motif chemokine ligand 8)
- TFPI (tissue factor pathway inhibitor)
- RPL23 (ribosomal protein L23)
- WWTR1 (WW domain containing transcription regulator 1)
- TM4SF1 (transmembrane 4 L six family member 1)
- PARP14 (poly(ADP-ribose) polymerase family member 14)
- AHNAK (AHNAK nucleoprotein)
- TIMP1 (TIMP metallopeptidase inhibitor 1)
- RPS8 (ribosomal protein S8)
- IER3 (immediate early response 3)
- IFI6 (interferon alpha inducible protein 6)
- INHBA (inhibin subunit beta A)
- HSP90B1 (heat shock protein 90 beta family member 1)
- LDHA (lactate dehydrogenase A)
- STAT1 (signal transducer and activator of transcription 1)
- LGALS1 (galectin 1)
- IGFBP7 (insulin like growth factor binding protein 7)
- MARCKS (myristoylated alanine rich protein kinase C substrate)
- LOC112694756 (uncharaterized LOC112694756)
- ECE1 (endothelin converting enzyme 1)
- ST3GAL1 (ST3 beta-galactoside alpha-2,3-sialyltransferase 1)
- SERPINE1 (serpin family E member 1)
- S100A9 (S100 calcium binding protein A9)
- RPS19 (ribosomal protein S19)
- HSP90AA1 (heat shock protein 90 alpha family class A member 1)
- HNRNPA2B1 (heterogeneous nuclear ribonucleoprotein A2/B1)
- PKM (pyruvate kinase M1/2)
- RPL26 (ribosomal protein L26)
- KLF7 (KLF transcription factor 7)
- ALCAM (activated leukocyte cell adhesion molecule)
- HAS2 (hyaluronan synthase 2)
- NPM1 (nucleophosmin 1)
- RPL36 (ribosomal protein L36)
- RPLP2 (ribosomal protein lateral stalk subunit P2)
- S100A10 (S100 calcium binding protein A10)
- RPL37A (ribosomal protein L37a)
- HLA-B (major histocompatibility complex, class I, B)
- ASPH (aspartate beta-hydroxylase)
- RPS3 (ribosomal protein S3)
- RPLP1 (ribosomal protein lateral stalk subunit P1)
- MX2 (MX dynamin like GTPase 2)
- SMAD3 (SMAD family member 3)
- RPL12 (ribosomal protein L12)
- SAMD9 (sterile alpha motif domain containing 9)
- RPS12 (ribosomal protein S12)
- RPL19 (ribosomal protein L19)
- UQCRB (ubiquinol-cytochrome c reductase binding protein)
- PCBP2 (poly(rC) binding protein 2)
- MTSS1 (MTSS I-BAR domain containing 1)
- PDIA4 (protein disulfide isomerase family A member 4)
- NAV1 (neuron navigator 1)
- RPS15 (ribosomal protein S15)
- CALM2 (calmodulin 2)
- DUSP6 (dual specificity phosphatase 6)
- DCBLD2 (discoidin, CUB and LCCL domain containing 2)
- KIAA1217 (KIAA1217)
- TPT1 (tumor protein, translationally-controlled 1)
- S100A6 (S100 calcium binding protein A6)
- RPS11 (ribosomal protein S11)
- MYL6 (myosin light chain 6)
- IL6ST (interleukin 6 cytokine family signal transducer)
- EIF4A1 (eukaryotic translation initiation factor 4A1)
- TNIP1 (TNFAIP3 interacting protein 1)
- CD59 (CD59 molecule (CD59 blood group))
- RPS2 (ribosomal protein S2)
- IFIT3 (interferon induced protein with tetratricopeptide repeats 3)
- FTL (ferritin light chain)
- HMGA2 (high mobility group AT-hook 2)
- ZBTB20 (zinc finger and BTB domain containing 20)
- RPS13 (ribosomal protein S13)
- STK17A (serine/threonine kinase 17a)
- RPL8 (ribosomal protein L8)
- PNRC1 (proline rich nuclear receptor coactivator 1)
- JUN (Jun proto-oncogene, AP-1 transcription factor subunit)
- IL6 (interleukin 6)
- RPL35A (ribosomal protein L35a)
- MYO9B (myosin IXB)
- RPL38 (ribosomal protein L38)
- RPS20 (ribosomal protein S20)
- RPL31 (ribosomal protein L31)
- RPS5 (ribosomal protein S5)
- ANGPTL4 (angiopoietin like 4)
- GLIS3 (GLIS family zinc finger 3)
- FBXO32 (F-box protein 32)
